Set: CPC015 MCF7 24H-vorinostat-10.0
Species: Homo sapiens
Database: Enrichr library LINCS L1000 Chem Pert
Set type: genes differentially expressed after treatment with a drug or compound
Resource: https://clue.io/

Up-regulated or higher (218):
ABCC3, ABCC6, ABCF3, ACAD8, ACADL, ACOX1, ACOX3, ADAM17, ADAM22, ADAM23, ADARB1, ADCYAP1, ADH5, ADSL, AKR1C2, AKR1C3, AKR7A2, ALAS1, ALDH7A1, ALDOB, ANGPTL2, ANXA2P1, ANXA2P2, ANXA9, AOC3,
APBB2, APIP, APOE, APOOL, ARHGAP11A, ARHGAP12, ARHGAP28, ARHGDIA, ARID1A, ARID4B, ARMH3, ATP6V0A1, ATP6V0A2, AURKA, AVEN, B4GALT3, BABAM2, BAIAP3, BAP1, BCL7C, BDH2, BEST2, BIRC2, BMAL1, BNIP3,
C10orf95, C14orf93, CA12, CACNA1D, CACNA1F, CALU, CAMK2B, CAPG, CAPN1, CCDC144A, CCKBR, CCL18, CCNA1, CCNA2, CCND2, CCR9, CD300A, CD44, CDC20, CDKN2D, CDS2, CEP68, CEP85, CFH, CHERP,
CHIT1, CLASP2, CLU, COL1A1, COPS7B, COPS8, CREBL2, CRH, CRISP1, CRYGA, CRYGB, CRYGC, CTNNA1, CXCR6, CYP39A1, DAPK1, DCTD, DDX52, DGCR8, DHRS12, DICER1, DKK3, DMTN, DNMT3L, DPM2,
DPT, DR1, DSG2, DST, DTL, DUSP22, EI24, ELAVL4, ELP4, EMG1, EN2, ENDOU, ENSA, EPHA3, EPS15L1, EPS8L1, ETV2, FAS, FBXO24, FEZ2, FOXO4, FRS2, FSHB, FYN, GADD45B,
GALR2, GHR, GK, GNAI3, GNAS, GNB1, GNG12, GRIN2D, GRIP2, GRK6, GRM1, GSTM1, GTF2E2, GTF2H3, H2AX, HAB1, HLA-F-AS1, HSPH1, IDH2, IDUA, IFT122, IGF1R, IL6ST, IPO7, IRS1,
ITGA2, ITGB3, ITGB4, JAG2, KAT2B, KAZN, KCTD14, KDM4B, KDM4C, KDM6A, LAMA1, LAMA3, LHCGR, LIG3, LIMCH1, LMF2, MACROH2A1, MARF1, MEIS3P1, MIA2, MPC2, NBR1, NFIB, NOTCH1, NOX4,
NPAS2, NR2F6, PACSIN3, PAGR1, PIN1P1, PKP3, PLS1, PNLIPRP2, PNP, PPP1R3D, PPP6R1, PROM1, PRPH, PTK2B, PTPN12, PTPRC, PTPRF, RAB3GAP2, RAD50, RASA1, RELB, RIPOR1, RMC1, SLC17A7, SLC27A3,
SNX6, SPP1, SRCAP, SYTL2, TAF1A, TAF7L, TCP11L1, TDRD3, TIMP2, TM9SF2, TMEM156, TRIM2, VCAM1, YBX1, ZNF862, ZNF91, ZWILCH, ZWINT

Down-regulated or lower (247):
LINC01565, DUX1, ARL6IP4, DCAKD, FBXO11, ZNRF4, ARHGAP25, RLBP1, CES3, ZNF839, ATP9A, GUCY1A2, ASB1, DSP, PSME2, AOPEP, ADGRE3, ZZEF1, CABIN1, DEGS1, AGER, GK, DTX3, ARHGEF12, EIF1,
GABPA, CROCC, APC2, BMP4, SHB, ZSCAN16, AASDHPPT, KLF15, ACTR5, POP4, GLRX3, EFCAB14, CBX3, ELK4, CD4, COL4A3, DIPK2B, DKK3, ABHD17A, GAPDH, CAPN2, DDT, LAGE3, ASGR1, GLOD4,
GMIP, TUBB6, OXCT1, EPS8L3, GPATCH3, BBS4, CLINT1, CTRL, PRDX6, CSPG5, NRCAM, IKBKE, SMNDC1, CDKL5, AARSD1, EBP, NR3C1, BTN3A1, TIMM17B, DCAF8, EVX1, ASMT, NCK2, CHD7, C2,
CASK, AKAP13, SYNE2, DIMT1, ARHGAP35, CASP10, FAM13A, ATP6V1D, ARID4B, FRMPD1, ZNF395, ARHGEF40, GABRR2, ANXA3, FBRS, DUSP3, UBE2L6, ANKRD27, BAZ2A, CCNT2, HGF, ADAM5, ZSCAN12, BAD, DAXX,
GGCX, DPP6, CHD3, CD84, HROB, GPR161, BLCAP, ARAP2, ATP6V1A, GUCA2B, CAPZB, ATP2A3, ADGRB1, FXR2, ZNHIT1, SLC25A46, RPN1, TRAPPC6A, GPR25, CLCA1, ACTR2, STAT5B, HOXC4, POLD4, C2CD2,
AFF1, EIF4A1, CTTN, FGF18, DIAPH1, GRM4, ZC2HC1C, DOCK6, AMD1, FKBP1A, CD47, NUP93, GCNT1, IL1A, EDA, ATP2C1, ZNF93, BAHD1, CGA, PCM1, TCERG1, CCDC93, ACTB, DBN1, ALDOC,
ZPBP, ADD3, CXCL2, FZD1, P2RY13, EML3, HEMK1, HMG20B, CD207, HEATR1, FPGT, CRYZ, COL5A1, DUSP4, PRR15L, ARL2BP, UBE3C, CIRBP, STK38, PLK1, KLK8, GFI1B, TCF3, NREP, ATP2B1,
DGCR6L, ADCY2, CD3G, ZYX, FBLN2, ANXA5, MNAT1, LPGAT1, BLK, POLR1HASP, FERMT2, DNAH17, HLTF, RAB3GAP1, AGK, DNAJC4, BMP7, BMP3, FUBP1, DNASE1L1, FAM171A1, COA1, ERAP1, MYL9, ZNF84,
DDR1, CD244, ADCY1, FRZB, CCHCR1, NPAS2, MOG, MRPL19, ZRSR2, DMP1, JPT2, DSCC1, HLA-DMA, ASPN, ASAH1, NRIP3, CNOT7, TMCO1, FKBP4, CD80, TAOK2, ARMC8, PUM2, CD24, CEP57,
APOBEC3G, BSPRY, GAS2, DVL2, CXCR1, GORASP2, GNPAT, SLF2, VAT1, APPBP2, URI1, USP14, APAF1, AMH, FGFR2, EED, CDH18, FRAT2, ELMO1, BCR, ANKLE2, UTP25
